Organism: Homo sapiens
Source: Enrichr library Gene Perturbations from GEO
Set type: genes differentially expressed after knockdown, knockout, mutation or overexpression of the named gene
Resource: http://www.ncbi.nlm.nih.gov/geo/

Up-regulated or higher (243):
ABHD14A, ACP2, AKR7A3, AKT1, ALDH1B1, ALOX5AP, AP1G2, ARHGDIA, ARL2BP, ASB16, ATP11B, ATP5MF, ATP6V0E2, B3GNT1, BCDIN3D, BCHE, BECN1, BLOC1S4, CALM1, CAMP, CBX4, CCR1, CCT3, CD2BP2, CD38,
CEBPB, CERKL, CHMP2A, CHPF, CLDND1, CLIP3, CLPTM1L, CLSTN1, COL9A2, CORO1B, COX14, CREB3L2, CRYM, CTSD, CTSZ, CXCL10, CXCL9, CXCR3, CYRIB, DACT1, DCTN1, DCTN3, DENND10, DHX29, DOCK8,
DTX3L, DYNLL1, DYNLRB1, EAPP, ECHS1, EGR1, EOMES, EPM2AIP1, ERICH5, ETS1, EXOC7, FAIM, FASTK, FBXW4, FCRL4, FGL2, GBP1, GET1, GIPC1, GNPTG, GOLGA3, GOLGB1, GSTK1, GSTT1, H1-0,
H1-10, HAGH, HCFC1, HCP5, HLA-G, HOXB7, IDH1, IFI27, IFI35, IFI6, IFIT1, IFIT3, IGLL1, INPP5D, INTS1, IP6K1, IPCEF1, IQGAP3, ISG15, ITM2C, JCHAIN, KIF1B, KLF13, KLF2, KLHL9,
KPNA6, KYAT3, LACTB, LGALS3, LGALS3BP, LIAT1, LMTK2, LRP10, LRPAP1, MAGED1, MAN2B2, MBIP, MCL1, MLLT11, MOB1A, MRPL41, MSMO1, MSRB2, MT1X, MTDH, MTLN, MTOR, MUC13, MYH10, NAA38,
NAALADL1, NBDY, NCF4, NCKAP1, NDUFB10, NDUFB9, NISCH, NT5DC2, NUP54, PIGC, PIGK, PLAAT4, PLEKHH3, PLPP6, PNPLA6, POGLUT3, POLR2A, PPIC, PPP1R11, PRDM1, PSMB8, PTGER2, PTPRA, PTPRCAP, RAB30,
RABAC1, RAPGEF2, RBIS, RCN2, RDH11, REC8, REEP5, RERE, RGS2, RHBDD2, RIPOR2, RNF103, RNF7, RRBP1, RRP36, RSAD2, RTL8C, RUNX1, S100A11, S100A13, SALL2, SAMD9, SAMD9L, SCAND1, SCARB2,
SEL1L3, SELENOW, SLC12A8, SLC12A9, SLC18B1, SLC25A12, SLC33A2, SNTB1, SP140, SPA17, SPATA20, SPRED2, SRI, SRRM2, SSH2, STAP1, STAT2, STK25, SUCLG2, TADA3, TCEAL3, TCEAL4, TECR, TENT5C, TIGD5,
TIMD4, TIMM8B, TLE5, TM2D1, TM7SF2, TMBIM4, TMEM14A, TMEM14B, TMEM160, TMEM179B, TMEM208, TMEM237, TMEM42, TMEM50A, TMEM59, TNFRSF17, TNK2, TNRC6B, TPT1, TRANK1, TSPAN3, TST, TUBG1, TXNDC5, UGT2B17,
USB1, USP6NL, VNN2, VPREB3, VPS25, WARS1, WDR83OS, WFDC2, YIPF3, YWHAE, YWHAZ, YY1, ZDHHC12, ZMAT2, ZNF331, ZNF358, ZNF428, ZNF629

Down-regulated or lower (357):
ABCB7, ABHD6, ACER3, ACKR3, ACP5, ACSM3, ADGRE5, ADNP2, AGPAT5, ANG, ANKRD37, AP3M2, APOBEC3B, APOBEC3H, ARID3A, ASB9, ASCL1, BAIAP2L1, BANP, BARD1, BATF, BATF3, BCAT1, BCAT2, BCL2,
BID, BIN1, BIRC3, BMP2, C12orf57, CABLES1, CADM1, CAMKK2, CARHSP1, CAV1, CAVIN3, CBX3, CCDC12, CCL17, CCL22, CCL5, CCND1, CCR7, CD1C, CD226, CD244, CD300A, CD40, CD44, CD55,
CD79B, CD82, CD83, CD9, CDC42EP4, CDCA4, CDCA7, CDT1, CEACAM1, CEL, CENPL, CENPM, CETP, CFAP20, CHST7, CLEC17A, CMBL, CMTM3, CNN3, COL5A1, CREB1, CREBBP, CTH, CTSH, CUTA,
CXCL8, CXCR5, CYFIP1, CYLD, CYTH4, DDB2, DDIT3, DDIT4, DRAM1, E2F2, EBF1, EBI3, EDN1, EEF1A2, EID2B, EIF1, EMP3, ERI1, ERMP1, F12, FAH, FAM174B, FAM216A, FCER2, FCMR,
FEZ1, FHL2, FJX1, FMC1, FOXN3, FSCN1, GADD45A, GAL3ST4, GATM, GBGT1, GCNT3, GDF15, GIMAP5, GINS2, GM2A, GNA15, GPAT3, GPRC5C, GRK5, GSDME, GYPC, HAVCR2, HCST, HES4, HES5,
HEY1, HLA-DMA, HLA-DOA, HLA-DOB, HLA-DPB1, HLA-DRB5, HMGN2, HMOX1, HNRNPA3, HOOK1, HPCAL1, HROB, ICAM2, IER3, IFNA2, IGFLR1, IL18R1, IL23A, IL24, IL32, IL4I1, INKA1, INSIG1, IRAG2, IRAK2,
IRF5, ITGB2, JOSD1, KCNH6, KCNN4, KIF26B, KLF10, KLHL5, KLK1, KNTC1, LHX2, LIG1, LINC01018, LMCD1, LMNA, LOC285628, LRRC26, LTA, LTB, LY9, LYLDT1, LYN, MAD1L1, MAL, MAP3K8,
MAP7D2, MAPK8, MCM2, MCM4, MCOLN2, MICB, MIR155HG, MMP7, MRPS6, MRTO4, MSL3, MTHFD2, MTMR14, MUC12, MVD, MYB, MYC, MYL2, NABP1, NCF2, NDRG1, NEK6, NEMP1, NFKBID, NFKBIE,
NIBAN1, NINJ1, NINJ2, NKG7, NOD2, NOTCH1, NSMAF, NSUN6, NTPCR, NUBP1, NUDT14, ODAD3, OSER1, OXTR, P4HA2, PACSIN2, PANX2, PDCD4, PDSS1, PEA15, PFKFB4, PHLDA3, PIAS4, PIK3C2A, PIM1,
PLA1A, PLA2G4C, PLEK, PLEKHF1, PLGRKT, PLIN2, PLPP5, POGLUT1, POLR1E, PPM1D, PPP1R15A, PPTC7, PRNP, PRPF4, PRXL2B, PTP4A3, PTPRE, PXT1, RAB5C, RASSF1, RASSF4, RASSF6, RELB, RGCC, RGS1,
RHOC, RHOQ, RHOV, RIPK2, RNASE6, RNF19A, RNF44, RNMT, RPS6KA1, RPS6KA3, RTTN, RUNX3, RXRA, RYBP, S100A10, S100A9, SAT1, SCO1, SELL, SERPINB10, SERPINB9, SERPIND1, SERPINE2, SGK1, SIGLEC14,
SIRPA, SLAMF6, SLC1A5, SLC25A19, SLC25A25, SLC37A4, SLC39A8, SLC3A2, SLC43A3, SLC45A3, SLCO4A1, SNHG1, SNORD13, SNRK, SNX11, SNX8, SORL1, SOWAHA, SOX9, SQSTM1, STAT3, SUCNR1, SYTL3, TAGLN2, TASL,
TCF4, TESC, TEX10, TFB1M, TGM5, TIAM2, TIFA, TIMMDC1, TIPE1, TMEM119, TMEM158, TMEM17, TMEM273, TMEM91, TMOD1, TNF, TNFAIP3, TNFRSF10B, TNFRSF14, TNFRSF9, TNFSF4, TNIP2, TNPO1, TNS3, TOR3A,
TOX2, TRAF3, TRIM69, TRMT5, TSC22D3, TTF2, TUBB2B, TYMS, TYMSOS, UAP1L1, UBE2L6, UBL4A, UGCG, UNC13C, UNQ6494, UPB1, UPP1, VASH2, VCAM1, VPS37B, VWCE, WDR91, XPC, XTBD1, ZBTB25,
ZBTB32, ZBTB43, ZC3H12C, ZMAT3, ZNF148, ZNF165, ZNF395

Gene list: CREBBP KD human GSE50588 sample 2793
Study: GSE50588
